# SBI-0640756_RPMI-7951

Organism: Homo sapiens
Source: Harmonizome dataset Tahoe Therapeutics Tahoe 100M Perturbation Atlas
Set type: drug perturbation
Association: gene-drug perturbation associations by differential expression of gene following drug perturbation
Measurement: gene expression by RNA-seq

SBI-0640756 perturbation in RPMI-7951 cell line (Tahoe Therapeutics)

Increased expression (100):
- EGR1 (early growth response 1)
- STC1 (stanniocalcin 1)
- FTL (ferritin light chain)
- HSP90B1 (heat shock protein 90 beta family member 1)
- B2M (beta-2-microglobulin)
- HLA-B (major histocompatibility complex, class I, B)
- SPARC (secreted protein acidic and cysteine rich)
- PPP1R15A (protein phosphatase 1 regulatory subunit 15A)
- IGFBP3 (insulin like growth factor binding protein 3)
- LOC102724023 (glutamine amidotransferase class 1 domain containing 3B)
- ANGPTL4 (angiopoietin like 4)
- SQSTM1 (sequestosome 1)
- ENO1 (enolase 1)
- FTH1 (ferritin heavy chain 1)
- RND3 (Rho family GTPase 3)
- CDH13 (cadherin 13)
- IFI6 (interferon alpha inducible protein 6)
- LRRFIP1 (LRR binding FLII interacting protein 1)
- ARL4C (ARF like GTPase 4C)
- CEMIP (cell migration inducing hyaluronidase 1)
- AKAP12 (A-kinase anchoring protein 12)
- BHLHE40 (basic helix-loop-helix family member e40)
- IL6 (interleukin 6)
- MMP2 (matrix metallopeptidase 2)
- HLA-A (major histocompatibility complex, class I, A)
- HDAC9 (histone deacetylase 9)
- SP100 (SP100 nuclear body protein)
- ABL2 (ABL proto-oncogene 2, non-receptor tyrosine kinase)
- IFI44L (interferon induced protein 44 like)
- ADM (adrenomedullin)
- ITPR1 (inositol 1,4,5-trisphosphate receptor type 1)
- SRRM2 (serine/arginine repetitive matrix 2)
- CADM1 (cell adhesion molecule 1)
- RPS12 (ribosomal protein S12)
- HLA-C (major histocompatibility complex, class I, C)
- ETS1 (ETS proto-oncogene 1, transcription factor)
- RPL37A (ribosomal protein L37a)
- KCNMA1 (potassium calcium-activated channel subfamily M alpha 1)
- RPS3 (ribosomal protein S3)
- NR1D1 (nuclear receptor subfamily 1 group D member 1)
- TPT1 (tumor protein, translationally-controlled 1)
- RPL26 (ribosomal protein L26)
- FOSL1 (FOS like 1, AP-1 transcription factor subunit)
- INTS6 (integrator complex subunit 6)
- PER1 (period circadian regulator 1)
- JUN (Jun proto-oncogene, AP-1 transcription factor subunit)
- RPL4 (ribosomal protein L4)
- IFITM3 (interferon induced transmembrane protein 3)
- MMP14 (matrix metallopeptidase 14)
- PRRC2C (proline rich coiled-coil 2C)
- SPTBN1 (spectrin beta, non-erythrocytic 1)
- IER2 (immediate early response 2)
- KLF10 (KLF transcription factor 10)
- KTN1 (kinectin 1)
- ENO2 (enolase 2)
- TLN1 (talin 1)
- OSBPL8 (oxysterol binding protein like 8)
- GREM1 (gremlin 1, DAN family BMP antagonist)
- HIVEP2 (HIVEP zinc finger 2)
- C1S (complement C1s)
- SMARCC1 (SWI/SNF related BAF chromatin remodeling complex subunit C1)
- YWHAB (tyrosine 3-monooxygenase/tryptophan 5-monooxygenase activation protein beta)
- TMSB10 (thymosin beta 10)
- TRIO (trio Rho guanine nucleotide exchange factor)
- FBXO32 (F-box protein 32)
- ZSWIM6 (zinc finger SWIM-type containing 6)
- PRP4K (pre-mRNA processing factor kinase PRP4K)
- RPL36 (ribosomal protein L36)
- HSPA5 (heat shock protein family A (Hsp70) member 5)
- VEGFA (vascular endothelial growth factor A)
- HSP90AA1 (heat shock protein 90 alpha family class A member 1)
- EIF4G3 (eukaryotic translation initiation factor 4 gamma 3)
- HIVEP1 (HIVEP zinc finger 1)
- PLIN2 (perilipin 2)
- DDIT4 (DNA damage inducible transcript 4)
- IRF2BP2 (interferon regulatory factor 2 binding protein 2)
- EIF2S2 (eukaryotic translation initiation factor 2 subunit beta)
- RPL31 (ribosomal protein L31)
- RPS6 (ribosomal protein S6)
- RPS17 (ribosomal protein S17)
- MTHFD1L (methylenetetrahydrofolate dehydrogenase (NADP+ dependent) 1 like)
- SCD (stearoyl-CoA desaturase)
- SPOCK1 (SPARC (osteonectin), cwcv and kazal like domains proteoglycan 1)
- LPCAT2 (lysophosphatidylcholine acyltransferase 2)
- GADD45B (growth arrest and DNA damage inducible beta)
- KAZN (kazrin, periplakin interacting protein)
- ITPR2 (inositol 1,4,5-trisphosphate receptor type 2)
- IQCB1 (IQ motif containing B1)
- TGFBI (transforming growth factor beta induced)
- ZFP36L1 (ZFP36 like 1 zinc finger CCCH-type)
- SLC38A2 (solute carrier family 38 member 2)
- MTDH (metadherin)
- CLIP2 (CAP-Gly domain containing linker protein 2)
- CLIP1 (CAP-Gly domain containing linker protein 1)
- CNN3 (calponin 3)
- CAPN2 (calpain 2)
- HSP90AB1 (heat shock protein 90 alpha family class B member 1)
- ST3GAL6 (ST3 beta-galactoside alpha-2,3-sialyltransferase 6)
- LYST (lysosomal trafficking regulator)
- TAX1BP1 (Tax1 binding protein 1)

Decreased expression (100):
FN1, GAPDH, CD44, FRMD4A, PGK1, NRP1, FNDC3B, PSD3, ZEB1, PTPN14, CENPF, TIMP3, DCBLD2, ITGB1, CTNNB1, ZNF292, DLG1, SMC4, UBR5, AFAP1, TMEM178B, SNAP25, BRWD3, MEF2A, NF1,
SMAD3, MBD5, VCL, ZMYND8, PALM2AKAP2, WWTR1, VIM, DNAAF9, MSN, STAT1, TOP2A, MKI67, MBNL1, RBPJ, TFG, DSCAM, TPX2, MON2, NBAS, YWHAZ, FLNB, RNF24, NFATC2, SEPTIN7, LDHA,
MYH9, TNS3, LRRFIP2, SCLT1, ELL2, COPA, HMGA2, PITPNC1, ANLN, ANKRD11, ADNP, COL6A1, DIAPH3, ANKRD17, ZFAND6, TFPI2, TGM2, PEAK1, NPAS2, UACA, COL4A2, TNNC1, ESYT2, ASPM, SBF2,
KLF7, ICAM1, MINDY2, MX2, RBM39, TPM1, KDM4C, CALU, ANKRD28, FKBP1A, CAV1, HMBOX1, MED13L, MKLN1, CHSY1, SSH1, ANXA2, SH3RF3, SYNCRIP, ACTN4, HNRNPA2B1, SEC31A, PCBP3, CAPZB, FMNL2
